Organism: Homo sapiens
Source: Enrichr library RummaGEO DrugPerturbations 2025
Set type: genes differentially expressed after treatment with a drug or compound
Resource: https://rummageo.com/

Up-regulated or higher (298):
ABCB6, ABCC3, ABHD15, ABHD17C, ABHD4, ABTB2, ACHE, ACTA2, ADAMTS7, ADCY4, ADGRB2, ADRA2B, AGBL5, AK1, AKR1B10, ALDH1A2, ALS2CL, ANGPTL2, ANK1, ANKRA2, ANKRD10, ANXA4, APOL2, ARHGEF40, ARIH2,
ARRDC2, ARSD, ASS1, ATF3, ATP1A4, ATP1B1, ATP6AP2, B4GALNT3, BACE1, BEX4, BLCAP, BLOC1S2, BMP4, BMP8A, BTG2, CABYR, CARNS1, CBX4, CCDC92, CCNA1, CCNL2, CD40, CD59, CD83, CDH10,
CDH24, CDIP1, CDPF1, CEP164, CES2, CES3, CFAP61, CHST14, CKB, CLDN11, CLEC2D, CMBL, COL2A1, COL7A1, COL8A2, COQ8A, CPA1, CPSF4, CRABP2, CREB3L1, CRTAC1, CTNNAL1, CXCL5, CYFIP2, CYP4X1,
CYTH4, DDB2, DDX24, DHRS13, DPYSL4, DUSP14, DUSP4, DYRK3, ECM1, EHD1, EI24, ENDOD1, EPHA2, EPHX1, EPS8L2, ERVK3-1, FAM13C, FAM222A, FAM229A, FAM53B, FBXO22, FBXO44, FDXR, FLNA, FOXP4,
FRMD8, FSCN1, FSTL3, GADD45A, GAL3ST4, GATA2, GATA3, GLIPR2, GLTP, GPC1, GPC4, GPR87, GPRC5A, GPX3, GRHL3, H2AJ, H2BC5, H3-3B, H4C15, HES2, HIP1R, HOXA9, HS3ST6, HSPA2, HSPA4L,
HSPB8, HYDIN, ICAM5, IER5L, IGDCC4, IGFL3, IGSF3, IL1A, INAFM2, INKA2, INSM1, IRX1, ISCU, KCNC4, KCNK2, KCTD1, KCTD11, KLHL21, KLLN, KRABD3, KRT8, LACC1, LAPTM5, LBX1, LCE1B,
LITAF, LMNA, LOXL2, LRPAP1, LRRC66, LSR, MAFA, MAFB, MAGEH1, MAP1LC3B, MAPK13, MARCHF8, MDGA1, MGP, MIB2, MICB, MIMS2, MLNR, MMRN2, MORC4, MRPL49, MRPS6, MTCL1, MTNAP1, N4BP2L1,
NATD1, NCCRP1, NDRG1, NECTIN1, NGFR, NKX3-1, NLRX1, NOPCHAP1, NPTX2, NR0B1, NTN1, NXF1, NXN, NYNRIN, OR2B6, P4HA2, PAX2, PCNA, PCYOX1L, PERP, PHLDA2, PHLDA3, PHYH, PIDD1, PITRM1,
PLAT, PLAU, PLCD1, PLCD3, PLEKHA6, PLIN2, PNPO, POLH, POLR2A, POLR2D, POMZP3, PPP1R14C, PPP1R3A, PPY, PRKCD, PRRT4, PRXL2A, PSTPIP2, PYGL, PYROXD2, RAET1L, RALGDS, RBP3, RETSAT, RIN1,
RINL, RRAD, RSPO3, RSRP1, RTL5, SAC3D1, SAP18, SCARF2, SDC1, SDC4, SESN1, SESN2, SFRP2, SH2D5, SLC12A4, SLC16A3, SLC18A3, SLC25A21, SLC35E4, SLC4A11, SLC6A8, SLC9A1, SMAP2, SPATA7, SPECC1,
SPINT1, SRMS, ST14, STX6, SULF2, TCEA3, TEAD3, TINCR, TLCD1, TMCC2, TMEM158, TMEM164, TMEM200B, TMEM253, TMX4, TNFRSF10C, TNFRSF10D, TNFRSF13B, TNFSF4, TNFSF9, TP53I11, TP53I3, TP53INP1, TRIAP1, TRIM35,
TSPAN11, TUSC2, TYMS, USP29, UTF1, VASN, VDR, VEGFA, VWCE, WHRN, WNT3A, WNT9A, YBX3, YPEL3, ZAR1L, ZIC5, ZNF296, ZNF37A, ZNF385A, ZNF503, ZNF561, ZNF703, ZNF79

Down-regulated or lower (1091):
DCHS1, SERPINE1, SQLE, SLITRK4, ACTG1, SLC22A16, NUP214, CHORDC1, CNTNAP1, SF3B3, P2RX7, MAPKBP1, ATG7, PAICS, IQSEC1, HSD17B4, HUWE1, ANGPT2, TBC1D5, HELZ2, SMARCA1, SIPA1L3, NUP98, CCL3, HERPUD1,
ANGPTL1, NSUN2, FOXP1, CTNND1, NPLOC4, LETM1, DNAJC10, TRIT1, LGALS8, NRCAM, TMEM135, PTGS2, SVIL, RTCA, NAV3, SIK2, SURF4, SAMD4B, NPHP4, CAMTA2, EFTUD2, DKC1, FUT8, MYADM, ALDH18A1,
RP1L1, NEK6, DYSF, DCLK3, RHOT1, SEC14L1, HNRNPA1, SKIC2, SCAMP1, MYO1D, GALNT1, LRIG3, RBMX, ACIN1, NUP85, RASSF3, NAV1, B4GALT5, PABPC4, MTMR3, PARVA, ATXN1, SLC10A7, FARSB, SRD5A3,
PLXND1, IGF2BP1, ZNF839, HPS4, NDUFV2, DCTN4, USP18, BTBD9, PIP5K1A, MPZL1, PTPRG, LXN, RINT1, ZNF107, IFIT3, AKR1B10, LAP3, EWSR1, DARS2, DENND5A, SNRNP200, REPS1, PRDX3, IRAK3, AP3B1,
LCN2, LIMK2, TM4SF18, MYO1B, DAZAP2, WDPCP, SGCE, PAPLN, PHF19, PRRC2A, GBE1, AQP6, SOD2, MSH3, CIP2A, UBE2J1, CXCL10, STAT6, TRIM14, USP54, CXCL8, CXCL11, SGSM2, HNRNPR, SEC63,
SNTB1, RGS7, BUB1, PSMD1, FAM114A1, TBC1D1, CCDC57, FKBP15, UXS1, PRPF8, PTPRF, LHFPL2, SNX6, NFKBIZ, TECPR1, PPOX, HSF2, UBE4B, ABRAXAS1, USP3, PHTF1, NCBP3, RPTOR, UTP18, PKN3,
OSGIN2, ST6GAL1, ZSCAN32, BTN2A2, DHX16, TAF5L, DEPDC5, ATP6V0A1, RNF144B, TNFAIP6, PSMA1, RIGI, PLK4, IL6, CXCL3, PRR11, PDGFRL, YEATS4, ARRDC3, PCDHB11, METAP2, WASF2, HMMR, ABCF1, MRPL15,
GTF3C3, MINAR1, FSD1L, MAPKAP1, SEPTIN6, ODF2L, ARHGEF2, PODN, BBS5, TIPRL, MIA3, RAB2A, MLLT11, CPAMD8, EIF4B, POLR3D, HSP90AA1, BTN3A2, ZFYVE9, AURKA, PLA2G4A, DOCK6, GCH1, KPNB1, FKTN,
GEMIN2, XBP1, IL1R1, TSR1, HNRNPD, HMGA2, SMYD5, EVC2, UNG, FERMT2, CDKN2A, METTL3, SERPINB9, ADAM17, MEF2C, BCKDK, SPMAP1, KHDRBS1, DDIT4, MARS1, PI4KA, SOX7, PTX3, CCNF, P2RX4,
COA4, ZNF438, NPAS2, ARHGEF28, PATL1, DIS3L2, THSD4, PNPT1, BDKRB2, CDH5, NFKB1, PFKM, DNER, NMT1, TAMM41, NF2, EMP1, NDST1, MTSS1, R3HDM2, GPR4, UXT, PIGU, PLA2G4C, ARFGAP3,
IFI44, NAT10, LLGL1, PLAUR, TEK, DENND1A, GTF2IRD1, SETD5, PARD3B, KIF20A, QTRT2, LDLR, TBC1D8B, FADS2, MAP2K7, ABCE1, STEAP3, PPP2R5C, MX2, RGMB, SDCCAG8, NPC1, YWHAB, IFT122, LYN,
RRM2, CALCOCO2, UGCG, L3MBTL4, BCL2L2, SEC13, ADGRL4, ARCN1, MTUS1, ADPGK, BMP2, TCEAL5, CALU, DCAF1, ZNF202, SCD, CUL9, PHLDB1, DTD1, STEAP1B, RBMS2, GORASP2, SMIM44, PYDC1, BCL2,
NT5C3A, HERC6, CEP57L1, VMP1, FMNL2, SPNS1, ERP44, POLD3, FMNL3, MARCHF3, DEPDC1B, IRAK2, MT1E, FBXO8, PHLDA1, SHANK3, GNL3, DDHD1, ARTN, PCGF3, RPS6KA2, OSBPL9, NCOA5, SPCS3, DCAF8,
INSIG1, THEMIS2, DCPS, WDR3, SLC11A2, SMG7, CASC3, PCDH1, TCERG1, ARHGAP30, SMAD1, SNX29, ABL1, SSR3, DUS4L-BCAP29, NRDC, GON4L, VPS26C, TFCP2, YEATS2, MRPL23, CENPI, SLC38A12, RSAD1, SEC23B,
SH3GLB1, TMCC1, EPSTI1, FLNB, BAG6, MDC1, HEATR5A, BASP1, OAS3, CX3CL1, PRKCH, SLC35A5, NUP188, SSB, RAD18, HDLBP, LYPD6, PWP1, PRC1, UBE2D3, PLAA, HNRNPDL, B3GALNT1, MORF4L1, NUP62,
TMPO, FERMT3, STAT1, IVD, CTHRC1, CWC27, GLT8D1, CNOT9, NUMA1, GFPT1, CLCN6, PPP1R16B, MCAM, ADAP1, ABLIM3, CDC42BPB, RAB11A, ITGB8, SLC17A5, DYM, TM9SF2, TMBIM4, ANXA7, HSP90AB1, ZMYM4,
PEX2, RHOJ, BPNT1, TNF, SLC12A7, PDE7B, FCRL1, RAB10, RAB6A, MEIS1, DCAF16, DAZAP1, TMEM209, STK24, SEC24C, ZC3H7B, FOSL2, MGLL, CENPE, CDC5L, INTS3, GARS1, MAP4K4, MARCKS, GTPBP2,
HAUS5, MBTPS1, ESCO1, OAS2, SOCS3, STIMATE, DERL1, CMTR1, TMED5, MELK, IL18, SULF1, LRFN3, ARMCX5, LOX, TBC1D19, INTS7, CALCRL, CTPS1, ANKRD27, NRAS, LZIC, ABI3BP, NLRC5, PTPRE,
GJA1, HNRNPM, TM9SF4, IRF2, NT5C2, C2CD4A, CS, RTEL1, ZFP36L1, PHYKPL, LMNB2, TNFAIP2, CAPZB, ADGRE5, PFAS, FYN, PDXDC1, RABGAP1L, EIF4G1, EIF5B, GPR176, PELI1, ATIC, KHSRP, SRPRA,
PMPCB, LMNB1, FAF1, SCCPDH, RBFOX2, SFI1, STMND1, DIAPH2, ZEB2, LARP1, SRGAP2, KDELR2, STEAP2, FASTKD2, TLR2, TNNC1, FZD4, GLIPR1, PDE4B, ASNS, SH3PXD2B, RASGEF1B, XRCC5, GAS2L3, ARHGEF15,
HDAC9, MAP7D3, UBAP2L, NID2, FHIP1B, SH3KBP1, MC2R, GRIPAP1, PTK2, MICAL2, WARS1, XAF1, LYRM2, WDR19, FICD, TAC4, SYDE1, CMPK2, NAMPT, XPO7, TMEM106B, MGST1, DEGS1, DCUN1D3, HSPA9,
VCP, NOL6, LDHA, SLC1A4, WDR55, PTPN12, PROSER1, MED30, FAM114A2, LARS1, SH2B3, STIL, TMEM87A, SENP1, EEF1A1, TMEM131L, SRSF3, CSF2, GRK5, TNFRSF11B, SRSF7, TMEM165, ATL1, SLC39A14, C1RL,
SERPINB2, MSMO1, ARHGAP9, PRRX1, PKD1, SGK1, F2RL3, GRPEL2, OTOF, KCTD20, TBCD, FCHSD1, MMP10, LIMK1, PFKFB3, RNF215, SLC43A3, BCAT1, TJP2, ELOVL5, TMED10, SPOCD1, USP4, UBE2E2, THADA,
HMGN4, UBQLN2, AP3M1, CAPRIN1, SEC31A, SP100, ARHGAP31, IFIT2, TAOK2, SLC25A32, AKIP1, ANAPC5, STT3A, TTLL10, GLIS3, UBE2Z, BCL7B, SHROOM4, VAV2, RAPGEF5, MAML2, KCNN2, LIPG, CADPS2, ADAMTSL1,
TNIP3, NUP155, SLC7A7, GPRC5B, SLC44A2, CDH11, SCFD2, SQOR, SSR1, PLSCR1, PLPP3, ANO10, COG5, HSPD1, SNAPC3, DPYSL2, PIGB, TTC7B, CLPB, EIF2A, SLC19A1, CAPZA1, GOLT1A, NRG1, TUBA1B,
NUP205, CENPO, FMNL1, BRCA2, VGLL4, TMEM231, C6orf58, SELENOS, GOLGA2, CCNB1, COL4A1, KIAA0586, SEMA4D, TMEM63A, LMBR1, TTC5, GPATCH8, CACHD1, MRPS35, NCDN, SND1, RNASEH2A, CHD3, RAB31, MTHFD1,
SETDB1, MRPS10, TMEM216, HSPA8, RBM3, DCLRE1A, PCDHGC3, NUF2, GLYCTK, EPRS1, KIF11, PFN2, FGF5, CBLN2, MORF4L2, ESD, PTP4A2, CCDC191, MRPL3, SLC25A28, NAA15, PPP2R2A, TAF1D, SLC2A3, GMPS,
CXorf38, TIMELESS, POU2F2, EYA3, LOC102724560, KIAA1549, RNF145, FUBP1, SAMD9L, EDC3, AGPAT3, GART, CXCL2, ZNF595, RIOK1, LAMA1, PIP4K2A, DENND2B, IARS1, FRMD4A, CD69, LAMC2, TMEM171, KAT7, CSF1,
CCN2, CTSS, KYNU, HAS3, TBC1D16, TRIM46, KITLG, TNFRSF19, SFSWAP, PTGES2, SNRPA1, ZWILCH, ARMCX2, PICALM, OSBP, NUS1, GPX8, DHTKD1, MIDEAS, POLR1F, RIPK2, COLEC12, CCL2, NONO, BORA,
FAM193A, ITGB3, ZMIZ1, PTPN9, VEPH1, RNF41, GPR180, ZNF207, RNF115, LARP7, MSL3, ERC2, RIN2, CAMKK2, C1R, SCLT1, GNB1, IL1B, NRBP1, LRRC28, TMEM106A, ETS2, POLR1A, COL13A1, BTN3A1,
CLCC1, ELOVL6, BLTP2, TRIP4, ACKR3, HJURP, ATF6, KLHDC7B, POLR3G, CD93, GBP5, SNX14, ARAP3, COL4A2, SLCO4A1, CASP4, ALPK1, WASHC2C, TNFSF13B, CDON, STC2, GTF2H2C, PSMA4, ADORA2A, BICD1,
MYLK, ECD, PSAT1, PREX1, NBAS, QTMAN, IFIT1, FRMD4B, ETV6, DNTTIP1, ORC3, PBX2, MSANTD4, LYPLA1, CDK8, TLNRD1, SLC30A5, SNX12, DFFB, DCTD, CUL2, KIAA1217, TBC1D9B, C1S, FOXM1,
STYX, RASGRP3, TEX261, STAT2, SLC35A1, SUCLG2, HSPA5, MPP4, ERLEC1, TMEM214, SH3RF3, CAMK1D, ZMYM1, EXD2, PGK1, ZNF100, CKAP2, AFAP1L1, SF3A1, TFPI2, PTK7, ST3GAL1, R3HDM1, TUBGCP3, EIF3E,
MSN, PEX19, C3orf38, CFLAR, COG2, ARB2A, DBF4, ALCAM, DAB2, GAB2, ADAMTS4, UTP20, UBAC2, CNDP2, MMP1, CNOT2, TRIM37, CAV1, BCO2, MAP2K1, PEG10, COA7, TRAF1, MAP4, ASXL1,
MARK3, GNPNAT1, ARMCX1, SLC36A4, ZNHIT6, SEC14L3, SNAP23, IVNS1ABP, BCL6, FKRP, SPAG5, VEZT, RNF216, UBE2R2, TBL1XR1, COPA, SEC24D, SRSF1, PCDH12, MYD88, LAMB3, UBXN2B, PCDHGA12, MZT1, NFE2L3,
EPS15L1, PDZD2, PLEKHA2, RIOK2, PPRC1, CKAP4, TMEM268, COPB1, HIGD1A, SPRY4, ALG13, SMAP1, JADE1, BCL6B, FILIP1L, CNRIP1, TRIB1, COPG1, TFG, LDLRAD3, STEAP1, RBM7, NFIX, NDEL1, GMFB,
CCT2, TLN1, SP6, PSMD11, DLGAP5, ABCC1, SLC12A2, ADD3, SPDYE21, PROSER3, PPP3CA, HDAC7, FAM111B, ZNF512B, RAI14, WTAP, ARHGAP19, STAM2, A3GALT2, CDC42SE1, MYCT1, TMEM62, TSLIG3A, CYB5R5, PRMT5,
RHOBTB3, DHPS, ACOD1, DDX10, VPS29, IPO9, GIMAP2, TXNDC11, TTLL4, GBP1, FAM124A, CCDC9B, RSU1, ATF7, TTC27, TPM4, TUBB, RAB4B, XPNPEP1, CMAS, HARS1, RBMS3, CCT6A, LYRM1, NOCT,
NAE1, RNASE12, NFATC2IP, CNIH1, RABGGTB, CAP1, RHOB, IL16, MYRIP, ATXN7L3, UBE2E1, SPRED3, TAOK3, RAPGEF1, CCL8, HHEX, CHD1L, IFIT5, DEPDC1, FERRY3, RHBDF2, STARD3NL, MOK, ATXN2L, SREBF2,
INO80, CCL20, MTHFD1L, SRCAP, TOR1AIP1, CXCL1, SMURF1, AARS1, SAE1, ARL13B, ARHGEF10L, TASP1, NNT, KDELR3, GLG1, SELENOT, XRN2, DENND3, CYTH1, NELFCD, PXDN, SNX9, NT5E, MPHOSPH9, DIAPH3,
PKD1L1, TCTN1, RALA, DDX23, GTSE1, ARHGAP24, MADD, PDGFB, NUDCD1, UBE2K, SPOUT1, ABHD16A, POT1, ELAC2, SPIRE1, ICOSLG, XPOT, DNAJC14, COLGALT1, SLC25A37, COL8A1, EIF2AK2, NLE1, BTN3A3, TCIM,
DPYSL3, TCEA1, BIRC5, GRB14, EBI3, TGM2, PDCD1LG2, ANKRD1, BMX, CSF2RB, ARHGEF11, ZNF496, CSF3, TIAM2, PARP12, CCDC91, PSMA3, MON1B, MMP14, CD274, TRAPPC9, DLAT, MYO5C, PRORP, ZNF280D,
MEGF8, GTF3C2, RPUSD4, BCAP29, ADAR, COXFA4L3, MX1, NAA25, BIRC3, RSAD2, ZHX3, ATF4, TRIM22, CYP51A1, EDN1, ARSK, GBP2, NECAP1, TRA2B, HNRNPUL1, SERTAD3, S1PR1, TIPARP, PDCD11, SACM1L,
DOCK1, INTS14, NOVA2, DNMT1, KCNJ2, MCM3, TIPIN, TRIM69, TGFBR2, SERP1, CCND1, USO1, RGS2, TOMM20, IFI16, CXCL6

Gene list: GSE226115,GSE226116 1 V 0 DOXORUBICIN HUMAN
Study: GSE226115, GSE226116
